Set: BRD-K99252563_QL-XII-47_MCF7_3_h_1.11_um
Species: Homo sapiens
Database: Harmonizome dataset LINCS L1000 CMAP Signatures of Differentially Expressed Genes for Small Molecules
Set type: small molecule perturbation
Association: gene-small molecule associations by differential expression of gene following small molecule perturbation
Measurement: gene expression by L1000 assay

Increased expression (63):
1060P11.3 ABCC3 ADM AREG ATF3 BAMBI BHLHE40 BMP2 CCN1 CDKN1B CPE CXCL8 CYP1A1 CYP1B1 DDIT4 DEPP1 DST DUSP1 EGR1 FAS FOS GADD45B HES1 HMOX1 ID1
ID2 IGF1R JUN KLF10 LIF LPIN2 LPL MAFF MSN MT1E MT1F MT1G MT1H MT1HL1 MT1M MT1X MYC NEDD9 NFE2L2 NFIL3 NFKBIA NRIP1 OGN RAP1GAP RGS1
SERTAD2 SFRP1 SFTPB SIK1 SNAI2 SOD2 SOX4 TFPI2 TGIF1 TIPARP TSC22D3 TSKU VEGFA

Decreased expression (38):
AIM2, B3GNT1, CALM1, CCND1, CEACAM1, CLTB, COL1A2, COL5A2, CRISP3, CSF2RB, CST6, CTSK, DDX3Y, DLK1, HEXB, IFIT1, KCNMA1, KRT23, KRT6A, LY6D, MAB21L2, MYLK, NPY, OAT, S100A12,
S100A7, SERINC5, SERPINB3, SERPINB4, SFN, SNAP25, SPINK5, STMN2, TCF4, THBS2, TLCD3A, TYRP1, ZMYND8
